Gene set: pergolide-7031
Species: Homo sapiens
Database: Harmonizome dataset CMAP Signatures of Differentially Expressed Genes for Small Molecules
Set type: small molecule perturbation
Association: gene-small molecule associations by differential expression of gene following small molecule perturbation
Measurement: gene expression by microarray

Increased expression (100):
BBS9, VAV2, KLF11, MINDY1, RALGDS, APBB2, RRBP1, IGHMBP2, STK17B, SLC7A1, BICRA, ARHGDIA, DNAJC24, DIO2, ONECUT2, LIN7A, PLEKHA6, IDI2-AS1, NDE1, ARHGEF11, ZBTB40, TIMM50, ATXN2L, PTK6, HOXC8,
MAP4, CFLAR, PDP1, DIMT1, MFSD11, RSPH14, EDNRA, SEMA3B, FBXO42, NME5, CARTPT, PDE4DIP, SH2B3, HSF1, ALS2CL, SETD1A, ZNF492, FAM53B, LOC730101, GPR153, MGC12488, NRTN, FZD7, SCARB1, OR7E156P,
ITPR1, PTPRA, PDE3B, NDST2, CTDP1, ITPKB, ZNF134, VDAC3, PCOLCE2, DDX52, OSGIN1, ABHD5, C14orf93, HOXC10, SCLY, CEP131, CC2D1A, TMT1A, PPP3R1, LIG3, SLF2, AGAP2, ZNF407, CYP1A1, GRB10,
PDLIM7, CLEC11A, TFDP2, CCDC85B, AXIN1, INTS7, WSB1, CHD3, ADA, LZTR1, PTPRF, MAST4, TFPI, ARAP1, SKIC8, RABGAP1, LOC100272216, TSNAXIP1, N4BP2L2, GCNT1, POU4F1, BAZ1B, ZNF571, SLC20A2, ATP6V1C1

Decreased expression (98):
- ABLIM3 (actin binding LIM protein family member 3)
- AGPAT3 (1-acylglycerol-3-phosphate O-acyltransferase 3)
- ANXA1 (annexin A1)
- ARHGEF10L (Rho guanine nucleotide exchange factor 10 like)
- ARHGEF3 (Rho guanine nucleotide exchange factor 3)
- ATP8B2 (ATPase phospholipid transporting 8B2)
- BCORL1 (BCL6 corepressor like 1)
- BMP4 (bone morphogenetic protein 4)
- BTBD2 (BTB domain containing 2)
- C21orf91 (chromosome 21 open reading frame 91)
- C9orf40 (chromosome 9 open reading frame 40)
- CA11 (carbonic anhydrase 11 (inactive))
- CABYR (calcium binding tyrosine phosphorylation regulated)
- CCDC85C (coiled-coil domain containing 85C)
- CCNE1 (cyclin E1)
- CEBPA (CCAAT enhancer binding protein alpha)
- CEMIP2 (cell migration inducing hyaluronidase 2)
- CENPT (centromere protein T)
- CGREF1 (cell growth regulator with EF-hand domain 1)
- CHAC1 (ChaC glutathione specific gamma-glutamylcyclotransferase 1)
- CHST11 (carbohydrate sulfotransferase 11)
- CISH (cytokine inducible SH2 containing protein)
- CLSPN (claspin)
- COL9A2 (collagen type IX alpha 2 chain)
- CUEDC1 (CUE domain containing 1)
- DDX54 (DEAD-box helicase 54)
- DUSP5 (dual specificity phosphatase 5)
- EFNA3 (ephrin A3)
- ELOVL4 (ELOVL fatty acid elongase 4)
- FLT4 (fms related receptor tyrosine kinase 4)
- FSD1 (fibronectin type III and SPRY domain containing 1)
- FURIN (furin, paired basic amino acid cleaving enzyme)
- FZD4 (frizzled class receptor 4)
- GALK1 (galactokinase 1)
- GAMT (guanidinoacetate N-methyltransferase)
- GNL3LP1 (G protein nucleolar 3 like pseudogene 1)
- GTF3C5 (general transcription factor IIIC subunit 5)
- HSD17B1 (hydroxysteroid 17-beta dehydrogenase 1)
- IL15RA (interleukin 15 receptor subunit alpha)
- IMPACT (impact RWD domain protein)
- IRF1 (interferon regulatory factor 1)
- KIZ (kizuna centrosomal protein)
- KLHL26 (kelch like family member 26)
- LIN7B (lin-7 cell polarity scaffold B)
- LRFN3 (leucine rich repeat and fibronectin type III domain containing 3)
- LRRC20 (leucine rich repeat containing 20)
- LY6D (lymphocyte antigen 6 family member D)
- LYPD1 (LY6/PLAUR domain containing 1)
- LZTFL1 (leucine zipper transcription factor like 1)
- MBTD1 (mbt domain containing 1)
- MMP9 (matrix metallopeptidase 9)
- MYL5 (myosin light chain 5)
- NAV2 (neuron navigator 2)
- NHEJ1 (non-homologous end joining factor 1)
- OLFML3 (olfactomedin like 3)
- OR7E47P (olfactory receptor family 7 subfamily E member 47 pseudogene)
- PCDHB3 (protocadherin beta 3)
- PIGZ (phosphatidylinositol glycan anchor biosynthesis class Z (Gwada blood group))
- PLD3 (phospholipase D family member 3)
- POLL (DNA polymerase lambda)
- PPT2 (palmitoyl-protein thioesterase 2)
- PRICKLE3 (prickle planar cell polarity protein 3)
- PROCR (protein C receptor)
- PRRG1 (proline rich and Gla domain 1)
- PRRG2 (proline rich and Gla domain 2)
- RAB33B (RAB33B, member RAS oncogene family)
- RCBTB1 (RCC1 and BTB domain containing protein 1)
- RECQL4 (RecQ like helicase 4)
- SCMH1 (Scm polycomb group protein homolog 1)
- SHPK (sedoheptulokinase)
- SIRT2 (sirtuin 2)
- SLC12A8 (solute carrier family 12 member 8)
- SLC38A12 (solute carrier family 38 member 12)
- SLCO4A1 (solute carrier organic anion transporter family member 4A1)
- SMA4
- SRBD1 (S1 RNA binding domain 1)
- SSBP3 (single stranded DNA binding protein 3)
- STEEP1 (STING1 ER exit protein 1)
- SYBU (syntabulin)
- TEDC2 (tubulin epsilon and delta complex 2)
- TIGD6 (tigger transposable element derived 6)
- TMEM212 (transmembrane protein 212)
- TPCN1 (two pore segment channel 1)
- TRAPPC13 (trafficking protein particle complex subunit 13)
- TRIM5 (tripartite motif containing 5)
- TTLL1 (TTL family tubulin polyglutamylase complex subunit L1)
- VEGFC (vascular endothelial growth factor C)
- VPS39 (VPS39 subunit of HOPS complex)
- WDR19 (WD repeat domain 19)
- WDR4 (WDR4 tRNA N7-guanosine methyltransferase non-catalytic subunit)
- YEATS4 (YEATS domain containing 4)
- ZCWPW1 (zinc finger CW-type and PWWP domain containing 1)
- ZNF211 (zinc finger protein 211)
- ZNF254 (zinc finger protein 254)
- ZNF273 (zinc finger protein 273)
- ZNF33B (zinc finger protein 33B)
- ZNF35 (zinc finger protein 35)
- ZNF586 (zinc finger protein 586)
